Set: ESRRA knockdown 96h HT29
Species: Homo sapiens
Database: Enrichr library L1000 Kinase and GPCR Perturbations
Set type: genes differentially expressed after knockdown, knockout, mutation or overexpression of the named gene
Resource: https://clue.io/

Up-regulated or higher (300):
HUS1 INVS CBX8 ZNF355P MTHFR MAGEB4 VPS39 TOMM34 DOCK5 LOC1720 OR3A1 RDH8 CCDC33 NRG1 VAC14 EIF5A2 NEU2 PRR34 GPBP1L1 ZNF35 IKZF1 TRPC5 ASAH1 BNIP3L CRYBA1
LINC00837 RORB GNB5 MTNAP1 ZSWIM1 PYGO1 KCNC2 CSN1S1 FLJ20712 DCAF17 OLAH AVP KXD1 TFIP11 MAP4K4 ERGIC3 FAM110D HDLBP OR7C1 MCM3AP PDGFB SLC49A3 CHRNB3 ZPR1P1 IER3
PTPN21 ZNF3 OR7E156P HERPUD1 TNN MOS CT62 DUSP4 GP9 ADGB YIPF1 CGGBP1 GPN2 VPS53 ZNF771 ALOXE3 FBXW10B SLC12A4 RAB9BP1 COX6B1 CDKL5 LDHAL6B ZNF79 PRDM8 PLOD3
THAP9 DRD3 BTG4 SLC38A7 TRMT9B POLR2A TEX41 CACFD1 TMSB10 ART4 SEMA4F RPL8 CDC16 KCNC4 SARDH FZR1 IGH HNF1A IGLV6-57 HOXD9 MTNR1B FETUB EPHA5 MAPRE3 KNL1
E2F2 MYO5A CAPN10 OSBPL7 RBM26 MGAT5 NAV3 MCC SQSTM1 NF2 IL3 GPR85 WNT1 SLC25A42 PPIL2 ZIC4 LALBA FGF8 CDKN1A PLEKHH3 HCRT KCNC3 CCDC70 FEZ2 SPDEF
MCFD2 LOC57399 CD58 RNF6 MED8 CHST10 LRP10 BTN1A1 MICALL1 ADCY10 SOX4 ZBTB33 ZNF446 SH2D3C KPNA6 TNP2 QTMAN ULK4 ZNF410 MKNK1 TBR1 AFF3 SIRT4 ADAM18 LINC00588
FOXC2 TECTA OSGIN2 FCGR1A PDPK1 PRKAG2 HCRTR1 RINT1 AKAP13 SLC38A12 ACRV1 LBX1 LMTK2 RPS3 IDH3G CACNA1B TMEM222 SMIM14 GSG1 RBMXL2 ACTR1A GRK4 BORCS8 PPEF2 GNAT1
KRT36 RGS12 PREX2 FBXO24 GLRA3 ATP6AP2 CYTH4 NUDT7 SCAND2P PRDM9 PCDHGA1 DDIT4 SMG7-AS1 PDE12 SPO11 ZCCHC14 UNC93A CDY1 SH3GLB1 KRT37 MMP24 OPRPN B3GALT1 DMC1 SNX11
CSF2 IFNA7 COMMD9 MAST2 LPGAT1 CHRNA6 AP4E1 NPHS1 ZNF407 IFNA21 TMEM50A MKLN1 ST3GAL5 TBC1D29P ORC5 KCNV2 SERGEF CDH9 CABYR ZNF780B RAB27B CTSL PPIAL4A DELEC1 IDS
LOC730227 CYP19A1 PDZD7 RAB1A CYLC1 FOXL1 XYLB GPX5 SLC35A1 ALK NDOR1 CDK5R1 HNRNPA3P1 SLC35C1 DNAJC28 SERPINB8 IFNA2 TEX28 TTTY2 RPL32 PCGF1 SMPD1 TBX2 PF4V1 CRELD2
TIGD6 STK17A HFE SOX30 DLGAP4 SNRPA HEXA-AS1 PKD2L2 ARMC7 NOP14-AS1 TRIM62 SCN7A RNPS1 ADAM2 RTCA RNFT1 RNASEL SMG6 RECQL5 KPNA1 NR3C1 SLC15A1 MBL1P LRTM1 CARD10
CTSD LINS1 HOXD12 GPR31 GPR25 ABHD6 MUL1 EBP ROPN1B P2RX2 AKIRIN2-AS1 MAP1LC3B PSD DPF3 APH1B ZXDB IGHV5-78 TNNI3K MIA2 TCF25 GLRA1 IL17A CDC42EP2 SYF2 KDM4D

Down-regulated or lower (300):
ABCF2 ACAT2 ADAM22 ADRA1A AGK AIMP1 ANKRD26 ANP32CP APP ARHGEF38 ATP8B2 ATXN8OS BCL2L10 BLTP3B BRD7P3 BYSL C2CD5 CACNA1G CACNB4 CAMK2G CARD8 CBX5 CCDC28B CCHCR1 CCL24
CCNB2 CD207 CDC23 CDC25C CDH20 CDK1 CEACAM4 CEP41 CFAP44 CHD2 CHRNA10 COL4A4 COQ7 CPSF6 CPVL CRACDL CUL9 CYRIB CYSLTR2 DDX28 DENND4B DGCR5 DHODH DLGAP1 DLGAP2
DLK2 DNASE2B DNPH1 DRICH1 DUT DYNC2I1 EBNA1BP2 EEF1G EEF2KMT EFR3B EIF4EBP2 EPHB4 EPM2A ETF1 EXOSC2 F7 FABP5 FAM149B1 FAM182B FANCG FARSA FASTKD4 FEN1 FKBP4 FMO6P
FRMD4B G3BP1 G6PC2 GABRA3 GART GATA2 GCDH GCGR GCNT4 GFOD2 GLRA2 GLYR1 GML GPATCH4 GRIA4 GSN-AS1 GSTCD GTPBP1 H2BC12 HAP1 HAT1 HDAC3 HDAC6 HNRNPD HPSE2
HRH2 HYDIN IBA57 IFT38 IGSF9B IKZF4 IL25 IL36A ING2 INTS3 JPT2 KCNAB3 KCND1 KCNH1 KIF20B KIF22 KIF25-AS1 KIF2C KIFC1 KLF17P1 KLHDC3 KLK15 KNOP1 KRT12 KRT32
KRT8 KRT85 LARP7 LINC01711 LOC100093698 LOC100130331 LOC100130354 LOC100506571 LOC145678 LRCH1 LRRC1 LRRC36 LUZP2 MAP2K5 MAPK4 MASP1 MASP2 MC5R MCM3 MED20 MEGF6 METTL4 MFF MIF MMP16
MRPS16 MTCL2 MTHFD1 MTOR MTSS2 MYT1 N4BP2L2-IT2 NACA NBR2 NCAPG2 NCKIPSD NDST2 NENF NET1 NF1 NFKB2 NFYB NOS1 NPY6RP NTN3 NUCLEOLIN OPRK1 OR1F2P OR1G1 OR2H1
OR3A2 OR52A1 OR7A10 OTOF PARP3 PAXIP1 PBX2 PDE6A PGAM1 PHAF1 PHF2 PIK3C2B PLK4 POLE POM121 POM121L2 PPIA PPP2R5D PRAMEF11 PRKG2 PRPS1L1 PSKH1 PSMA2 PSME1 PTK2
PUS1 RAB11FIP3 RAD50 RCC1L RCL1 REEP2 RFC2 RFX2 RNASEH2B RND2 RNF5 RNMT RPL13A RPL27 RPL3 RPL30 RPL34 RPL37 RPL7A RPL9 RPS10 RPS13 RPS14 RPS24 RPS3A
RPS4X RPS7 RRAGB RRH RUVBL1 SAXO6 SCAPER SCN1A SCN5A SCN8A SH3BP2 SIRT5 SLC14A2 SLC24A1 SLC38A1 SMAD6 SMR3A SMR3B SNX29 SOCS3 SORBS1 SPR ST20 ST8SIA5 STMN1
STXBP5L SUZ12 SYNJ2 TAAR3P TAP2 TAS2R4 TAS2R7 TDRD1 THAP11 THOC6 THPO TIAM1 TMEM109 TMEM143 TMEM238L TNR TOP3A TP53 TPT1 TRIM13 TRIM14 TSR3 TTC13 TTLL5 TYMS
UBE3C UBOX5 UCHL5 UCN UCP3 UFSP2 UMPS URB1 URB2 USP21 USP46 VPS37A WNT3 WSCD2 ZBTB25 ZDHHC17 ZFP37 ZNF154 ZNF280D ZNF282 ZNF324B ZNF613 ZNF813 ZNF839 ZSCAN32
